Organism: Rattus norvegicus
Source: PTMsigDB
Category: sites that change under a treatment, curated by PhosphoSitePlus

Proteins with sites that go up (5):
- Tnni3 (troponin I3, cardiac type): S23 up; S24 up; PMID 12815045, 16236710
- Nos3 (nitric oxide synthase 3): S1176 up; PMID 19033447, 24764294
- Akt1 (AKT serine/threonine kinase 1): S473 up; PMID 19033447, 20029537
- Src (SRC proto-oncogene, non-receptor tyrosine kinase): Y419 up; PMID 20029537, 24764294
- Gata4 (GATA binding protein 4): S105 up; PMID 11585926, 19546173

Signature: ENDOTHELIN
